VPS35
Homo sapiens, Harmonizome dataset CM4AI KOLF21J CRISPRi Gene Perturbation Atlas

vacuolar protein sorting 35 homolog (S. cerevisiae). This gene belongs to a group of vacuolar protein sorting (VPS) genes. The encoded protein is a component of a large multimeric complex, termed the retromer complex, involved in retrograde transport of proteins from endosomes to the trans-Golgi network. The close structural similarity between the yeast and human proteins that make up this complex suggests a similarity in function. Expression studies in yeast and mammalian cells indicate that this protein interacts directly with VPS35, which serves as the core of the retromer complex. [provided by RefSeq, Jul 2008] (NCBI Entrez Gene Database, 55737)

Set type: gene perturbation
Association: gene-gene perturbation associations by differential expression of gene A following perturbation of gene B
Measurement: gene expression by RNA-seq

Increased expression (295):
LURAP1L, CCL5, GJB5, PDE7B, PAX3, FAM90A1, LILRB5, XCL1, FNDC7, GPR22, SLC23A3, BIRC3, NOTUM, PDZD9, SGPP2, TNFRSF13B, NR1H4, CARD18, SLC5A7, OR52H1, SLC46A2, TMEM176B, CAMP, TRIM15, PNMA6A,
AZGP1, ADTRP, GUCY2F, PCDH8, PRSS22, CD226, ASCL1, LPO, NKPD1, SHISA3, SPDYE2B, PPP1R3A, HTR4, CLCNKB, SYTL5, GRAPL, PRR22, MAS1, NQO2, SPP2, OR6A2, C8orf74, SOWAHB, S100A1, GNRH2,
BRICD5, TMC8, SP5, AIPL1, CDRT15, ABCD2, LOC107986837, VEGFD, PLAAT4, PHF24, LTB4R2, TMIGD1, RSPH4A, COL3A1, ABCC11, IFIT1B, TREX2, ASB9, WNT16, CALHM5, CHCT1, DRC5, PRR20G, CIMAP1B, H2BK1,
H3C13, GNG5B, RHEX, H3C14, SMIM35, TMEM272, CIBAR2, CFAP206, SERPINA1, KCND1, DAO, CCR6, TEX101, PCDHB11, DMP1, RAB41, ACTL10, IZUMO4, OR2A5, TBX20, FOXL1, COX4I2, ANXA10, CD79A, LRRC71,
PABPC1L2A, DDTL, STARD6, VCX3B, SAA4, S100G, FOXI2, KLRF2, LYLDT1, TLR5, NR1I2, SLC6A18, PTCRA, A3GALT2, KCNS2, CRYBB2, SIGLEC16, PKHD1L1, AGAP2, ANKRD60, HSPA1L, CDHR5, BCL2A1, SYNE3, TNF,
NKX6-1, BRDT, LGALS12, RNF112, AKR7A3, INSM1, IP6K3, GPR12, TAS2R50, LY96, KLK6, SLC11A1, DCDC2B, TREH, PAGE2, RGCC, COL17A1, COMP, KCNF1, SPINK9, LAIR1, KCNV1, MAP3K19, FSHR, RNASE11,
KAZALD1, TBC1D10C, KLK5, UGT2B11, PCDHGA7, FOXP2, PAGE2B, C10orf105, HSPB9, SP100, FOXN1, TOPAZ1, DNAJC22, FZD1, SFTA2, NUTM2G, DRC1, TECRL, SLC18A3, ACKR2, KCNA1, RNF224, KIAA0825, TRPM5, TYR,
APOH, NAT16, EBF4, C17orf107, FGF16, ART4, CYBB, ZMYND10, FOXS1, GOLGA8M, TEX29, ANKRD12, ROBO1, BST1, CD300A, SMIM14, OSBPL1A, APOE, PLPP1, HNRNPA1L3, SOX9, VPS13C, LAMC1, PSMG2, MAP1B,
TMEM64, FTL, TPTE2, NRP1, COQ8B, SLC35E3, HK2, HSPA8, FMR1, ESYT2, KDM6A, DYNC2I1, OR9H1, CRYGB, CLTCL1, PADI3, DNAJB6, APBB1IP, SERPINB9, CLIP2, B2M, NIPA1, ACKR3, KLHL24, NPC2,
PPP1R1A, YIPF4, DLGAP2, OTUD4, FLT1, EPHA7, TRAPPC2, APELA, TAOK3, ATG5, ABO, BEST1, ZSCAN22, TPPP2, WAS, PRSS50, CLSTN2, KCTD10, TESMIN, DDX6, TMEM158, MCAM, EEIG2, SUCO, PLA2G15,
SDHA, NXPH1, CRY2, SLC25A14, GOLGA3, MCOLN3, HMBOX1, FNBP1L, KAT14, MAGI2, NANOG, VWA3A, SNAPC2, BCAS1, CNNM2, ULK3, ENTREP1, GLUL, IGSF5, MDH1, RAB12, SACK1F, SGK3, VAMP4, PAPLN,
MAGI3, MAP3K21, GNPDA2, PTPRO, CNOT9, STON2, AASS, EFCAB14, DUSP18, OSBPL6, CLIP3, SPTLC1, ZFYVE27, LETMD1, MTERF2, WDPCP, MYBPC1, LCORL, CUTA, ALKBH2

Decreased expression (155):
FOXI3, TCEANC, SLC5A9, ADORA2A, ACVR1B, GALNS, ORC6, MOV10, PDE1B, OR2AT4, PRR19, FAM78A, DNAH10, BBS5, GAGE10, HIC1, PODNL1, EMCN, BAAT, BATF2, FAM24B, ZNF99, CPED1, C1orf87, PSTPIP1,
LIME1, ITGB7, PLA2G2C, KCND3, SMIM36, ASIC4, MOB3C, PABPC1L2B, MINDY4B, TEX11, CFAP119, OR2A12, PCDH12, PRADC1, NADK2, RMND1, JAKMIP3, VPS35, LRBA, CDR2, EID1, ASB7, IER2, RABEPK, TMEM185B,
COMMD2, G2E3, GRHL3, ZBTB10, MUC4, C7orf25, MYLK4, LTN1, BOC, DFFA, CKS2, CHD1L, ZNF112, AGO2, UFC1, NFIB, NEK5, EFEMP2, JHY, SETD1A, NPHS1, DPH7, TTC21B, USO1, PSMB7,
H4C4, C8orf58, SLC25A20, CRYGS, SLC10A1, MROH7, GNB1L, FKBP1A, GTF2A2, EBPL, FTSJ3, DNAJC14, AURKA, PHLDA1, CEP192, GNL2, TMED9, HNRNPU, SHISAL2A, IDNK, ERG, ARHGEF3, BCL6B, BAD, PRRT2,
TXNDC15, ZNF606, ACRBP, OSMR, CCK, IGFL4, FBXL7, TMED8, HNRNPD, CENPW, HACD1, TLE5, TCEANC2, CEP85, EPAS1, GPATCH3, TSHR, DUT, CFAP96, DUSP6, ATP11B, ANKRA2, RAPGEF5, LYPLA2, SIX4,
DNTTIP1, ZNF268, LCMT2, TRIB2, OPN3, SLC39A6, SUFU, LMAN2L, PHACTR1, JMJD8, DDX3X, SEC61B, SLC9A8, ETS1, POLRMT, CHAF1A, GYG2, FCHO1, CDK2, PEDS1, BUD23, CYP46A1, PARP1, LAT2, TRA2B,
BBS4, MYSM1, CUX2, ZNF135, H1-1
